PRKAA2 knockdown 96h HEPG2
Homo sapiens, Enrichr library L1000 Kinase and GPCR Perturbations

Set type: genes differentially expressed after knockdown, knockout, mutation or overexpression of the named gene
Resource: https://clue.io/

Up-regulated or higher (300):
PDZD7, EIF3F, STAP2, PCYT1B, BCKDHA, TMX2, SLC12A4, BCKDK, DSTNP2, ZNRF4, P2RX3, MRPS12, SEC24A, CHRM3, CDK5R2, ZNF692, CEP131, DCAF17, FBXO40, C22orf46P, TSPAN32, GCKR, RIN3, RAP1A, BRAP,
SARDH, PHF20L1, KLHL12, LIPA, CFL1, NAA35, MX2, ZNF23, HK3, DGKZ, COASY, UBXN6, BCL2L10, CAMTA1, SLC19A1, HOXB3, LCMT2, FASN, MRNIP, OCLM, MYLK3, IGF1R, EXTL3, SCAMP3, DESI1,
SPIDR, PPP1R11, ZNF609, TYK2, MBD3, SH3BP4, ZNF224, RPS23, C1orf50, ZNF576, NEUROG3, PPARA, NMT2, MBL1P, EFL1, NUMB, NSFL1C, MAP1S, CHAT, BRINP2, KCNE2, EIF2AK2, AMBRA1, EPB41L5, CRY2,
CBFA2T2, RIPOR2, MYL7, CLINT1, PHAF1, AP2A2, COX7A1, SCAP, FBL, GID4, JAG1, LY6G6E, SMC6, G3BP1, PROC, TRIM8, SUZ12P1, PAPOLA, ZFAND6, SYBU, NUDC, SLC38A3, C1RL, SREK1IP1, BRCC3,
MPST, GOLGA1, AP3D1, ZNF211, PRPSAP1, PPP4R3A, TSHZ2, REPS1, MIER2, PTEN, ZNF672, MAN1B1, SIK2, TMT1A, NISCH, NDUFS8, SLC12A6, TMEM209, DUX4L8, CCT6B, MAP2, NLGN4X, ALKBH1, INSL3, MCCC2,
FGF23, RPL18, SPTSSA, TM7SF2, RLBP1, SLIT3, ACAD8, BCL2, SUGP1, CSNK1D, MKRN3, GAL3ST4, MAP2K3, GRK3, SERBP1, MDM2, CPLANE2, PLXNB2, TOX4, SCRIB, FOXK2, IZUMO4, TRIP11, ETNPPL, ALG12,
RLF, MMACHC, RANBP17, C11orf71, IFNA6, NINJ1, SNN, PDE4DIP, HDGFL3, SHCBP1L, MLL4, ATP1A2, FAT1, PKN2, FBXO46, PRB4, LOC100134713, MYF5, MUC7, CYP2C18, ZC3H14, NUP188, PSMC1, GRTP1, PER3,
SECISBP2L, MIR600HG, DUS1L, HIF3A, CDC42EP1, CBX8, SLCO1B1, RDH14, TM9SF4, PHLPP2, CES3, KIT, ABCA4, KIF25, ZBTB20, HTR1A, MRPL4, INPP5E, ANAPC2, ALB, SDC4, FAM131A, STAU1, CNOT8, STIMATE,
PISD, HNF4A, NF2, ZNF236, RGS20, C6orf62, SDC2, RNF208, FLT3, UCN, CREB3, COPS2, C6, SLC66A2, TNK1, SPTBN5, SERP1, C1orf216, TUT1, NCAPH2, REG3A, FGF6, HSF2, KAT6B, DDN,
ADCY2, ZNF358, CDK5RAP3, AKAP13, IRS4, APBB3, TRAPPC6A, MST1L, PRMT2IP, ZKSCAN5, IFT46, KCNK7, AHI1, CRAT, HS2ST1, SIL1, MOGS, ELAC1, OCEL1, SKIC3, NDST1, INHBA, ACTL7B, CYP4F8, THAP7,
OSBP, KIAA0319L, STAT5A, EVI5, ZBED4, PCNX2, SHC3, MCPH1, ERI3, RIGI, LOC100508797, FEM1C, ZNF460, ADRA2C, TOX, P4HB, SLC49A3, FBXO41, CACNG3, CACNA1B, SPATA31C2, WSCD2, CACTIN, OLAH, CUX2,
ANGEL1, DYSF, HDLBP, ZNF205-AS1, RNASE2, CBX6, CAPN10, PMVK, ATP5PO, MGRN1, ID2B, FCGR2A, JMJD6, POLD1, MAPK11, AUP1, XYLB, NEK9, NDST2, MEPCE, NECTIN2, ABCD3, CANT1, TPD52L2, ELP1

Down-regulated or lower (300):
ABCC10, ACAD10, ACKR5, ACOT9, ACVR2A, ADAM22, AKT2, ALK, ANK1, ANKH, APBA1, ARFRP1, ARHGAP1, ARL5A, ATG10, ATP10A, ATP6V1F, ATXN7L1, AURKC, BAD, BBC3, BICDL1, BMAL1, BMP10, BUB1,
C1orf159, C5AR1, CBL, CCN2, CCNJ, CD28, CD3D, CD5, CDH22, CDH3, CDKN2A-AS1, CENPI, CETN1, CFAP74, CHFR, CHRNG, CLOCK, CLTC, CMKLR1, COLEC10, COX8A, CPNE6, CRYGB, CSNK1G1, CST8,
CTCF, CTSD, CXCL9, CYP7B1, DARS2, DCAF16, DCHS2, DEPDC1, DNAAF1, DNAI2, DOCK5, DPP4, DRC4, DYNC1I2, DYNLT1, EEF1G, EIF2B1, ELAVL3, EPHA3, EPHA5, EPN1, ERO1A, EXOG, FABP2, FAM186A,
FER1L4, FGF16, FLOT1, FOXN3-AS2, GABRA3, GABRB2, GALNT14, GARS1, GIPR, GJB3, GJD2, GLP1R, GLP2R, GLRX, GNG10, GP1BB, GPR45, GPR52, GPSM2, GRM1, GRN, GSN-AS1, GTF3C3, H1-1, H2BC13,
HBQ1, HBZ, HERC3, HFE, HLA-DOB, HS3ST3B1, HTR3A, HTR6, IGF2-AS, IL18R1, IL1RAPL2, IL22, IL36R, IPO5, IRX5, ITGB5, KCNA2, KCNA3, KCNA5, KCTD9, KIF18A, KIFC1, KIR2DL5A, KLC2, KLHL18,
KLHL28, KRT23, KRT37, KRT84, LALBA, LARP4B, LEFTY2, LEMD3, LEPROT, LINC00474, LINC02249, LOC100506571, LRP8, LRRC75B, LSAMP, LUZP2, LXN, MAFF, MAGEC2, MAP1LC3B, MAP7D3, MAS1, MATN1, MED22, MEP1A,
MLH1, MPL, MTNR1B, MTO1, MUC16, MYBPC3, MYH14, MYO7B, NAALADL1, NCAPG2, NCKAP1, NEIL3, NFATC2IP, NOX1, NPHS1, NR0B1, NSMAF, NXPE4, NYX, OR1A1, OR1G1, OR5I1, OR7E47P, PBRM1, PDCL,
PFKFB4, PGBD5, PHC3, PIK3CB, PIK3R5, PIMREG, PKD1, PKNOX1, PKP3, PLEKHA5, POLD3, POLR1D, POLR1E, POLR2J, POLR3K, POU3F4, PPP2R5C, PRAMEF10, PRCP, PRDM5, PREX2, PRKX, PRPH2, PRX, PRY,
PSMA6, PSMB4, PSMB9, PSMG2, PTGDS, PTGFR, PTPN1, PYGL, QPCTL, RAB26, RACGAP1, RACK1, RAPGEF1, RBM19, RBMXL2, RCE1, RFC5, RINT1, RITA1, RNASEH2B, RNF128, RNF2, RNFT2, RPRD2, RPS12,
RPS29, RRM1, RRP9, RWDD3, S100A13, SCAF11, SCN10A, SCN1B, SCRG1, SEC14L5, SEMA6D, SETMAR, SGCD, SI, SLC16A4, SLC18A1, SLC22A2, SLC22A6, SLC38A6, SLC5A2, SLC5A7, SLC6A2, SNHG32, SNIP1, SNRPC,
SNTA1, SPANXC, SPOCK2, SPON2, SQSTM1, STMN4, TAAR3P, TBR1, TBX21, TBX4, TCP10L3, TEC, TEX10, TM2D1, TMCC2, TMEM184C, TNFSF18, TOMM22, TRAPPC9, TRD, TRIM48, TRIM52, TRPA1, TRPM3, TSPY1,
TSR2, TUBA1B, TUBA8, TYW2, UBE2A, URB1, USP24, UTP14A, VASH2, VCX2, VPS13D, WDR74, XPNPEP3, YES1, YIF1B, ZNF174, ZNF207, ZNF235, ZNF263, ZNF280A, ZNF37BP, ZNF507, ZNF536, ZNF586, ZNF764
